Organism: Homo sapiens
Source: Harmonizome dataset Tahoe Therapeutics Tahoe 100M Perturbation Atlas
Set type: drug perturbation
Association: gene-drug perturbation associations by differential expression of gene following drug perturbation
Measurement: gene expression by RNA-seq

Increased expression (100):
- FTH1 (ferritin heavy chain 1)
- FN1 (fibronectin 1)
- MYH9 (myosin heavy chain 9)
- EEF2 (eukaryotic translation elongation factor 2)
- HLA-B (major histocompatibility complex, class I, B)
- ADM (adrenomedullin)
- TMSB4X (thymosin beta 4 X-linked)
- COL6A3 (collagen type VI alpha 3 chain)
- CALR (calreticulin)
- IGFN1 (immunoglobulin like and fibronectin type III domain containing 1)
- VEGFA (vascular endothelial growth factor A)
- NAV2 (neuron navigator 2)
- ACTG1 (actin gamma 1)
- RPL7A (ribosomal protein L7a)
- SPARC (secreted protein acidic and cysteine rich)
- KCNMA1 (potassium calcium-activated channel subfamily M alpha 1)
- FLNA (filamin A)
- PTMA (prothymosin alpha)
- TMSB10 (thymosin beta 10)
- MT2A (metallothionein 2A)
- TRIO (trio Rho guanine nucleotide exchange factor)
- AKAP12 (A-kinase anchoring protein 12)
- SFTPA2 (surfactant protein A2)
- RPL23 (ribosomal protein L23)
- APP (amyloid beta precursor protein)
- SDC4 (syndecan 4)
- SPTBN1 (spectrin beta, non-erythrocytic 1)
- HLA-C (major histocompatibility complex, class I, C)
- EEF1G (eukaryotic translation elongation factor 1 gamma)
- RPS4X (ribosomal protein S4 X-linked)
- PPP1R15A (protein phosphatase 1 regulatory subunit 15A)
- RPL19 (ribosomal protein L19)
- MKI67 (marker of proliferation Ki-67)
- EIF3A (eukaryotic translation initiation factor 3 subunit A)
- RPL37A (ribosomal protein L37a)
- ZMIZ1 (zinc finger MIZ-type containing 1)
- RPS3 (ribosomal protein S3)
- LOXL2 (lysyl oxidase like 2)
- EIF4H (eukaryotic translation initiation factor 4H)
- NPM1 (nucleophosmin 1)
- COL5A1 (collagen type V alpha 1 chain)
- POLR2A (RNA polymerase II subunit A)
- CDH13 (cadherin 13)
- CEP250 (centrosomal protein 250)
- RPL12 (ribosomal protein L12)
- RPL4 (ribosomal protein L4)
- TPT1 (tumor protein, translationally-controlled 1)
- YWHAZ (tyrosine 3-monooxygenase/tryptophan 5-monooxygenase activation protein zeta)
- RPS17 (ribosomal protein S17)
- ITPR3 (inositol 1,4,5-trisphosphate receptor type 3)
- MMP2 (matrix metallopeptidase 2)
- SF3A1 (splicing factor 3a subunit 1)
- EEF1A1 (eukaryotic translation elongation factor 1 alpha 1)
- CTSB (cathepsin B)
- RPS19 (ribosomal protein S19)
- ANKRD11 (ankyrin repeat domain 11)
- B2M (beta-2-microglobulin)
- SMAD3 (SMAD family member 3)
- THBS2 (thrombospondin 2)
- RPL13A (ribosomal protein L13a)
- EIF4B (eukaryotic translation initiation factor 4B)
- COL6A2 (collagen type VI alpha 2 chain)
- HNRNPA2B1 (heterogeneous nuclear ribonucleoprotein A2/B1)
- NFE2L1 (NFE2 like bZIP transcription factor 1)
- DDIT4 (DNA damage inducible transcript 4)
- MYL6 (myosin light chain 6)
- MACF1 (microtubule actin crosslinking factor 1)
- HLA-A (major histocompatibility complex, class I, A)
- TMED9 (transmembrane p24 trafficking protein 9)
- COL4A2 (collagen type IV alpha 2 chain)
- RPL26 (ribosomal protein L26)
- AHNAK (AHNAK nucleoprotein)
- KIRREL1 (kirre like nephrin family adhesion molecule 1)
- SRRM2 (serine/arginine repetitive matrix 2)
- HSPA8 (heat shock protein family A (Hsp70) member 8)
- TPM4 (tropomyosin 4)
- HSP90AA1 (heat shock protein 90 alpha family class A member 1)
- ANXA2 (annexin A2)
- FLNB (filamin B)
- BHLHE40 (basic helix-loop-helix family member e40)
- RPL35A (ribosomal protein L35a)
- HSPA9 (heat shock protein family A (Hsp70) member 9)
- RPL9 (ribosomal protein L9)
- MLPH (melanophilin)
- SUPT5H (SPT5 homolog, DSIF elongation factor subunit)
- TPM3 (tropomyosin 3)
- RPL3 (ribosomal protein L3)
- IGF2R (insulin like growth factor 2 receptor)
- BASP1 (brain abundant membrane attached signal protein 1)
- PPFIA4 (PPFI scaffold protein A4)
- PRELID2 (PRELI domain containing 2)
- PPP1R18 (protein phosphatase 1 regulatory subunit 18)
- DNAJC5 (DnaJ heat shock protein family (Hsp40) member C5)
- LASP1 (LIM and SH3 protein 1)
- TSPYL2 (TSPY like 2)
- BACE2 (beta-secretase 2)
- EIF3D (eukaryotic translation initiation factor 3 subunit D)
- COL6A1 (collagen type VI alpha 1 chain)
- PPARD (peroxisome proliferator activated receptor delta)
- YBX1 (Y-box binding protein 1)

Decreased expression (100):
GAPDH, SOD2, UGCG, BICC1, ERO1A, IFIT3, PLOD2, IFIT2, FNDC3B, EDIL3, MARCKS, TENT5A, LAMP2, ZNF292, VMP1, VIM, DCBLD2, FRMD4A, EXT1, VCL, PARP14, TAPBP, TXNIP, CADM1, HILPDA,
PNRC1, RPS2, ELL2, DLG1, PHLDA1, VCAN, CITED2, GLIS3, RBPJ, KYNU, SLC38A2, LDHA, FTL, CTSD, RAI14, JMJD1C, AHR, IMMP2L, SCD, PLIN2, EIF2AK2, RPLP0, TSC22D2, GOLGA4, PHLDB2,
QKI, TMEM123, ZFP36L1, CUL4B, EGR1, TAX1BP1, DSTN, LOC112694756, IFIH1, ZSWIM6, PHF21A, SLC25A5, CTNNB1, ZNF207, MAML2, PTPN14, BTG1, BBX, PDIA3, NCOA7, WASF2, IRF2BP2, P4HA1, LRRC7, NAP1L1,
NF1, SBF2, MBNL1, IL1RAPL1, TNS3, SOX9, C6orf62, STAT1, PLS3, ARID4B, COL8A1, HLA-E, ARRDC3, HSPA5, PICALM, RPL21, RYBP, RPL39, MXI1, RTN3, DEPP1, STAG2, PHIP, PFN1, TRA2A

Set: Mebendazole_SNU-423
Mebendazole perturbation in SNU-423 cell line (Tahoe Therapeutics)
